Organism: Mus musculus
Source: Enrichr library RNAseq Automatic GEO Signatures Mouse
Set type: genes differentially expressed between conditions of a GEO RNA-seq study

Up-regulated or higher (250):
Abca12, Abhd12b, Acap2, Acbd5, Ace2, Acp3, Actr2, Adcy3, Adgrf2, Aftph, AI661453, Akr1c14, Alox8, Anxa9, Aox4, Arhgef10l, Arln, Arpc2, Arrdc4, Asxl2, Atl3, Atp12a, Atp1a1, Atp1b3, Atp6v1c2,
Awat1, BC064078, Bdnf, Blmh, Cacna1g, Capn15, Card14, Casp14, Ccni, Ccr2, Cct2, Cd276, Cdc40, Cdkl1, Cdyl2, Ceacam19, Cers3, Chi3l1, Cnot12, Commd10, Cox7a2l, Cpsf7, Cramp1, Cript, Crispld2,
CT868723.1, Cttnbp2, Cxadr, Cyth4, Dbi, Dbp, Dcbld1, Ddr2, Dgkz, Dhrs9, Dhx29, Dip2b, Dmkn, Dnajc16, Dnm2, Dsg1a, Dsg1b, Ehf, Eif4a2, Endou, Epcam, Ets2, Evpl, Exosc5, Fam241a,
Fam53c, Fam98c, Fgfr3, Fkrp, Fn1, Foxq1, Gabarap, Gadl1, Gal3st3, Galnt7, Gars1, Gfod1, Gjb2, Gjb5, Glrx, Gm12751, Gm14253, Gm15950, GM17305, GM20388, Gm21244, Gm21596, Gm29397, Gm29666, Gm4149,
Gm4202, Gm4342, Gm4735, Gm5881, Gm6136, Gm7334, Gm8080, Gm9027, Gm9726, Gm9761, Gm9794, Gm9843, Gp1bb, Gpcpd1, Gramd2b, Grhl1, Grhl3, H1f2, H2-D1, Hacd3, Hal, Hars1, Herc4, Hnrnph1, Hrnr,
Hs3st1, Hsdl2, Ide, Igfbp3, IL1F9, Il36a, Il36rn, Ipmk, Irag2, Jund, Kdelr1, Kif23, Klf11, Klf5, Klk11, Klk13, Klk7, Klk9, Kmt2d, Krt1, Krt10, Krt16, Krt2, Krt6b, L2hgdh,
Lce1d, Lce1i, Lrch1, Lypd5, Mal2, Map2, Med30, Mfap3l, Milr1, Morc2a, mt-Atp6, Mterf1b, Mthfd1l, Myo5b, Nfkbia, Npl, Orm1, Pcdh1, Pdk3, Perp, Pkp1, Plcxd2, Plk3, Ppp1r14c, Prrc2b,
Psph, Ptpn13, Qars1, Ranbp17, Rbm12b2, Rbpj-ps3, Rbsn, Dsc1, Rcan3, Rel, Rfx1, Rit1, Rnf40, Rora, Rpl10a-ps1, Rpl39-ps1, Rps27a-ps2, Rps6, Rpsa, S100a9, Samd1, Sbsn, Scel, Sdr9c7, Sec14l2,
Sema4a, Sema4c, Serpinb11, Serpinb2, Serpinb3b, Serpinb8, Sgsh, Slc22a23, Slc35e3, Slc37a2, Slc5a1, Slc7a6os, Smcp, Smpd3, Snx25, Xdh, Spop, Sprr1b, Sprr2a2, Sqle, Srebf2, Star, Stk24, Tacc3, Taco1,
Tardbp, Tchh, Tfrc, Timeless, Tmem165, Tmem40, Tmprss4, Tnfrsf1b, Trbc2, Trp53, Tspan5, Tspan9, Tubgcp3, Ube2g1, Ugcg, Unc93a, Usp32, Vasp, Vdac3-ps1, Vps26b, Wfdc12, Zc3h12a, Zcchc2, Zfp92, Zfpm1

Down-regulated or lower (248):
5730480H06Rik, Aadac, Adcyap1r1, Adgrf5, Adipoq, Aff3, Agtrap, Akap17b, Aldh2, Aldh3b2, Aldh9a1, Ank1, Aoc3, Apod, Arhgap20, Arhgef26, Arpc1b, Atp1b1, Atp2a1, Atp5f1b, Atp5mc1, Atp5mj, Avpr1a, Axl, Bnip3,
Btc, C4b, C920009B18Rik, Ca3, Cacna1s, Cacnb1, Cald1, Camk2n1, Cat, Cav1, Cbx1, Ccl27b, Cd151, Cd46, Cd55, Cdk2ap1, Cdkl3, Cers5, Cfd, Cgnl1, Cgref1, Chad, Chrdl1, Clec2g, Clmp,
Clu, Cmya5, Cnbd2, Coch, Cops9, Cox14, Cox6a2, Cox6c, Cox8a, Csf2rb, Cst3, Cst6, Ctla2a, Ctnnbl1, Cyb561d1, Cygb, Cytl1, Daglb, Dcn, Decr1, Des, Dnajc3, Dnajc5, Dpp9, Dpt,
Dvl2, Egfl7, Elovl6, Emg1, Emx2, Eno3, Ext2, Fabp4, Fam131b, Far2, Fbln1, Fmo5, Ftl1, Fxyd6, Fzd8, Galnt2, Gk5, Gm10177, Gm12101, Gm14421, Gm15481, Gm15823, Gm2223, Gm29216, Gm31663,
Gm42857, Gm4767, Gm7553, Gnptg, Gstz1, H2-DMb2, Hint1, Hnrnpa1, Hrc, Ifi203, Il11ra1, Iqsec1, Kcnc1, Kcnq3, Klf9, Klhl41, Krt17, Krt77, Krt79, Krtap3-2, Ksr2, Ldah, Ldb3, Lpcat3, Lpl,
Lrrc61, Lrtm1, Lysmd1, Lyve1, Mab21l2, Med16, Mfap5, Mitf, Mob3c, Mpv17, Mustn1, Myh7, Mylk4, Myom1, Myom3, Myot, Nceh1, Ncoa7, Ndufb11, Ndufb2, Ndufs3, Neb, Nme2, Nme7, Nrk,
Nupr1, Ogn, Osgep, Paqr7, Pard3b, Pbxip1, Pcolce, Pcolce2, Pcp4l1, Pctp, Pdlim5, Pecr, Pex11b, Pfdn4, Pfkfb3, Pla2g12a, Plac9, Plin2, Plin4, Plpp3, Plrg1, Pnpla2, Ppp1r1a, Ppp1r3a, Prpf19,
Psmf1, Ptgis, Pygm, Qsox1, Rab11fip2, Rad9b, Ramp2, Rbfox1, Rdh11, Retn, Rhot2, RP23-325D10.3, RP23-74O12.8, Rpl10, Rpl35a, Rpl35rt, Rpl37, Rps13, Rps27rt, S100a1, Scap, Sema3e, Serpinf1, Slc25a12, Slc25a23,
Slc25a4, Slc43a3, Slc6a18, Slco2b1, Smdt1, Smim15, Smpd2, Snx2, Soat1, Sparcl1, Sypl2, Tacc1, Tada2b, Tex261, Tex9, Tfb2m, Timm8b, Tlcd3b, Tmeff2, Tmem164, Tmem177, Tmem254, Tmt1a, Tnni2, Tnnt1,
Tnnt2, Tnnt3, Trdn, Trim56, Tshz2, Tspan13, Tstd2, Uba52rt, Ubc, Ube2c, Uhrf2, Unc5b, Uqcr11, Ushbp1, Usp30, Wdr38, Wfikkn2, Zfp27, Zfp287, Zfp30, Zfp51, Zfp830, Znhit3

Set: Commensal Skin Fungi Psoriasiform GSE144850 2
Study: GSE144850
